AE-64-KN26_1uM
Homo sapiens, Harmonizome dataset NIBR DRUG-seq U2OS MoA Box Gene Expression Profiles

Dose=1uM (Novartis)

Set type: drug perturbation
Association: gene-drug perturbation associations by differential expression of gene following drug perturbation
Measurement: gene expression by RNA-seq

Increased expression (23):
MORF4L2 MYL2 MTHFD1 HSPB1 CAVIN1 SNRPD2 GNA11 RPP21 CHRNB2 PTOV1 GNG5 MMP14 TUFM SNRPB LMNA MAN1B1 KRT17 SSBP1 DAD1 GSDMD JDP2 ANXA6 KRT18

Decreased expression (108):
RBMS1, NADK2, RPL34, CLEC16A, THYN1, HPS4, CDYL, C1orf122, RUNDC1, DCAF12, COX7A2, SART3, RPS27A, POFUT2, SEC13, LAMTOR5, ZNF814, STX3, FEN1, RPS17, RNF11, PPIA, NENF, LAPTM4B, MRPL49,
CFL2, MTCH1, ZDHHC7, RELL2, ATP5PF, GABARAPL1, HNRNPD, PCLAF, STARD4, RPS6, LIX1L, CCNK, RPL3, TRIP12, COX11, COA4, SRSF9, JPT1, RPS3, GMPR2, DBT, ATG3, SLBP, EXD3, ARPC5,
HNRNPA1, DR1, RIOX1, ARRB1, C14orf119, MALSU1, RAB7B, RPL7A, RPLP1, RPS26, HAGH, SEC61B, BAG2, ZCCHC24, GOLGA7, RPS23, RPS20, ORC5, MRGBP, KHNYN, APMAP, GNAZ, ATXN1L, ST20-MTHFS, RC3H2,
CHCHD2, RPL6, STMN1, SRSF1, RAB7A, CDC42BPA, NR2F2, RPL10A, CPT2, MCM3, OSBPL2, BID, RPL30, RSL24D1, QRICH1, RMI2, ZNHIT6, RPS8, MED4, SIVA1, TAF3, RPL27, PITPNA, TOMM7, CWC15,
UBA2, ZBTB3, DCBLD1, KCMF1, NPC2, MPC1, GTF3A, ELOVL5
